Set: CRCGN014_HEPG2_3H:A16
Species: Homo sapiens
Database: Harmonizome dataset Carcinogenome Chemical Perturbation Carcinogenicity Signatures
Description: gemfibrozil 40.2 um perturbation at 3 h in HEPG2 (Carcinogenome)
Set type: small molecule perturbation
Association: gene-small molecule perturbation associations by differential expression of gene following small molecule perturbation
Measurement: gene expression by L1000 assay

Increased expression (280):
ABCC5, RPL39L, INPP4B, CBR1, HOXA10, SYNGAP1, MAP7, SNAP25, BACE2, MYLK, HPRT1, GNAI1, ADRB2, PRKCH, MLLT11, CCL2, GSTZ1, LOXL1, BTK, RAB11FIP2, TAC4, STK10, EEF1AKMT4-ECE2, E2F2, ETV1,
CEBPZ, CHMP6, DENND2D, NR3C1, TERT, HDGFL3, SYNE2, TGFB3, UBQLN2, GHR, SCN1B, PRSS53, OVOL3, CBR3, SQOR, HERC6, SH3BP5, MPZL1, SFTPB, CD79B, KCNK1, TET3, ADAM20, TPD52L1, ECHDC1,
EPHB2, LOC128966597, DYNLT3, ARL4C, PDE11A, EID1, EZH2, GABRG3, TBX4, CATSPERG, SVEP1, CLPX, AXIN1, POLE2, ZBTB7B, NFATC4, CCDC57, KEL, SEMA6C, ALDOC, RAB21, PEX11A, C1QTNF3, GPER1, KCNS1,
TBPL1, KRT37, CHRND, GABRD, GRK1, AMHR2, HEYL, KIF20A, KIT, NOTCH1, CETN1, HNF1B, AMELY, TRHR, CLCN1, SLC66A3, ANO1, CATSPERZ, NFKBIE, HSPB2, FGD6, TESK1, ATP11B, ETS1, ATP7A,
CCKAR, ATP13A3, NFIX, PCDHB1, LCN2, APP, PLSCR3, PKLR, CTRB2, RHOBTB2, LYL1, ADPRH, RRS1, GFOD1, ADGRG1, KRTAP5-3, PRAF2, CELA3B, OR5I1, FXYD5, KCNAB3, ODF1, VPREB3, STX7, TSPO2,
PPP4R3A, CCL7, GYPC, FEV, NLRP2, FOLR3, TRIM6-TRIM34, WNT4, EVC, S1PR4, GPR173, CEMP1, POLD4, TRIM5, FZD7, SAMD4B, FNDC8, NTM, USP19, DOCK2, ST3GAL5, KLF1, PACSIN3, CTRC, CPB1,
ZDHHC17, TM4SF4, HEBP1, PRDM5, SLC5A5, SPX, SLC14A2, BSN, CD180, EML3, CHODL, OXCT1, PCDHGA9, P2RX6, ATXN7, BCAS4, RSPH6A, DHRS3, GOLGA6B, CD70, CRYM, PROP1, IGFALS, PFKFB1, COLQ,
SAXO6, PFKM, DCHS2, ZNF589, ADNP, TMSB4Y, BMP10, CD72, HSPG2, MRM1, MYBPC2, GSTP1, NFKB2, RCVRN, CREB1, TOM1L2, STXBP1, FOXH1, ALDH1A3, MAPK4, PKD2L1, ARAP3, ALS2CL, ZNF507, PRRX1,
ACTL7A, PHKG1, XDH, P2RX1, IKZF2, IKZF4, GDF5, BZW2, TREM1, PLSCR1, CNTN1, PTGIR, ACTL7B, CHRD, CACNA1F, ZNF423, ZPBP, DNAAF8, ABLIM3, AEBP1, ARR3, CLDN9, ARFGAP3, GNA15, GATA1,
FBXO38, FOXN1, FAM193B, FOXO3, NEDD9, GABRQ, HTR1B, KCNC4, ST20-MTHFS, H1-1, SCTR, HAVCR1, SRY, WNT7B, SIGLEC9, SNCB, HSPB6, GRIK4, GALNT14, CRYGA, CYCS, MOGAT3, APBA1, TNFSF9, PLPP1,
CDC45, CD1C, MKNK1, PTP4A3, KLRG1, DOK7, CTRB1, SPSB3, KCNIP2, GJB4, CCDC70, ATP1A3, TENT2, POM121, BFSP1, IHH, CRTAP, TEF, COMP, SLC12A5, GULP1, FXYD2, ACR, FAM53B, PSG5,
LIPE, MAP3K19, RAX, MAGEC3, MFAP5

Decreased expression (117):
BPHL, UBE3C, SLC7A5, DNAJC15, YTHDF1, MTA1, MSMO1, CAB39, ARFIP2, CDC20, PECR, ZMIZ1, PPP2R3C, PRCP, ADI1, LDHD, ITGAE, TSEN2, IARS2, FASTKD5, CDKN1B, FNTA, DPH2, SLC35F2, HEATR1,
ATP6V0B, TUBB2B, GTPBP8, PLK1, MAPK13, SNX6, KDM3A, TEX10, SLC25A13, TLCD3A, LOC124907782, TM9SF3, NCAPG2, WDR7, CCNB2, ENOPH1, DNTTIP2, CPSF4, TIMM9, PIPOX, SCAND1, NDUFB3, LRPAP1, CCL20, PIGK,
TNFRSF21, NGRN, INHBE, B4GAT1, LGMN, RFC2, PPCS, HAT1, DUSP14, SMG8, LSM6, STAMBP, HMG20B, SDAD1, LSM5, DHTKD1, BDH1, ALG11, PDSS2, COX17, TOR1A, SARAF, SLC1A4, GOLGA7, EAPP,
CRYZ, MRPS10, DFFA, CIAO2B, PSRC1, TTI1, AZGP1, KIF3B, PGAM4, OGFOD1, RNF170, SESN1, LSM3, TARS2, PFDN2, TMBIM6, TBCB, POLR2I, COG7, TSKU, FDFT1, DEGS1, GNAI2, VPS4B, CCDC181,
PLPBP, PRRG1, IDH1, UBE2C, ATP5MF, TRPC4AP, SLC7A11, GNAS, MAP4K4, RAI14, CCNB1, TBC1D31, MMUT, SLC31A1, PUM3, PROS1, CAP1
